Gene list: Primaquine-45 mg/kg in CMC-Rat-Liver-5d
Species: Rattus norvegicus
Database: Enrichr library DrugMatrix
Set type: genes differentially expressed in rat or human cells and tissues after a compound
Resource: https://ntp.niehs.nih.gov/drugmatrix/

Up-regulated or higher (315):
Abcb11, Abtb1, Acaa2, Acly, Acox2, Acss2, Adtrp, Aif1, Akr1a1, Akr1c14, Akr1d1, Akt1, Akt2, Amfr, Anapc11, Ang, Aox1, Apcs, Apoa2, Apoa5, Apoe, Arap1, Arl2bp, Asgr1, Aspg,
Atp5f1a, Atp5f1c, Atp5mc1, Atp5mc2, Atp5mc3, Atp5mf, Atp6ap2, Atp6v0b, Azgp1, Bag3, Bri3, Bsg, Bud31, C1qa, C1qb, C1qc, C1s, C3, C4bpa, C4bpb, C9, Capg, Carhsp1, Cavin3, Ccl6,
Cd302, Cd53, Cd74, Cdc50a, Cdo1, Cebpa, Cela1, CES5, Cfi, Cfl1, Churc1, Clec4a3, Clec4f, Clta, Cmc1, Cmpk1, Cnp, Comt, Cope, Copz1, Cox7a2l, Cox7b, Cp, Cpped1, Cstb,
Ctla2a, Ctsd, Ctsh, Ctsz, Cxcl12, Cxcl9, Cyb5a, Cyp1a2, Cyp2a2, Cyp2e1, Cyp51, Dcxr, Ddc, Derl1, Dhrs3, Dnpep, Ebp, Ebpl, Echs1, Eci3, Eef1b2, Eef2, Ei24, Emc3, Ephx1,
Etfb, Fabp1, Fads1, Fads2, Fahd2a, Fasn, Fbxo9, Fcgr3a, Fcgrt, Fcna, Fgb, Fmo5, Ftcd, Fth1, Furin, G0s2, Gamt, Gc, Gcgr, Gjb1, Glyatl2, Gne, Gngt2, Gpnmb, Grn,
Gsta3, Guk1, H2az2, Hacl1, Hck, Hexa, Hmgn1, Hp, Hpn, Hsd17b2, Hspa5, Idi1, Ifngr1, Irak1, Itih3, Itih4, Kank1, Kdelr1, Pnp, Klkb1, Kmo, Lamtor2, Lamtor4, Lcat, Lcn2,
Lcp1, Ldhal1, Lgals3, Lipc, LOC100910973, Lrp1, Ltap1, Luc7l2, Ly86, Lypla1, Lyz2, Macrod1, Mgat4b, Micos10, Mpnd, Msmo1, Mtarc1, Mvd, Mvk, Mxd4, Myh9, Napa, Ndufb8, Nherf1, Ninj1,
Nipsnap3a, Nit1, Nit2, Nme1, Nme2, Nme3, Nop10, Nop53, Npc2, Npepl1, Nqo1, Nr1h3, Oaf, Orm1, Osgin1, Ostf1, Oxa1l, P4hb, Pabir1, Pacc1, Pbld1, Pccb, Pdcd6, Pdia3, Pgk1,
Pgp, Pgrmc2, Pigr, Plaat3, Plac8, Plbd1, Plbd2, Pon2, Prdx1, Prodh2, Prph, Prxl2b, Psmb10, Psmb4, Psmb7, Psme1, Psme2, Pxmp2, Rab5if, Rack1, Rbbp7, Rcl1, Reep6, RGD1564906, RGD1565157,
Rida, Rnase4, Rnaset2, Rnd2, Rnf130, Rnls, Rpl10, Rpl10a, Rpl23, Rpl29, Rpl32, Rpl39, Rpl6, Rps10, Rps11, Rps15, Rps17, Rps19, Rps20, Rps3a, Rps5, Rps6, Rps7-ps20, Rps8, Rpsa,
RT1-Da, RT1-DMb, Sc5d, Scp2, Sdhb, Selenbp1, Selenof, Selenop, Selenow, Serpina10, Serpina11, Serping1, Sft2d2, Sigmar1, Skap2, Slc22a18, Slc25a10, Slc37a4, Slc66a2, Slco2b1, Smpd1, Smpdl3a, Snx5, Sod1, Sod2,
Son, Sparc, Srd5a1, Ssx2ip, Stap2, Stard10, Stmp1, Sult1e1, Sult2a1, Sypl1, Taldo1, Tbca, Tcea3, Tln1, Tm4sf4, Tmed9, Tmem183a, Tmem205, Tmem97, Tprg1l, Tpt1, Trappc6a, Trim28, Tsen34, Tst,
Tubb4b, Txn1, Txndc15, Tyrobp, Ugp2, Unc93b1, Uqcrh, Use1, Usp5, Vkorc1, Vtn, Wdr83os, Wsb2, Xylb, Ybx1

Down-regulated or lower (285):
Canx, Lgalsl, Crot, Cyp2c22, Pnrc1, Glul, Mrpl42, Psma2, Btg2, Mrpl28, G6pc1, Polg2, Dnajc15, Pfdn1, Cyp3a23-3a1, Ehhadh, Med1, Snx3, Scn4a, Tmbim6, Cbs, Babam2, Sult1a1, Tmem176a, Acta2,
Coa5, Ctsl, Gadd45a, Ncln, Sqor, Stt3b, Lman1, Cisd1, Mrps7, Cdkn1a, Slc16a1, Timm8a1, Ndufa5, Swi5, Acsl1, Creg1, Zfp36l1, Adra2b, Serbp1, Icam1, Ca3, Degs1, Herpud1, Nfe2l2, Ttc13,
Alad, Zfand6, Pgam1, Gldc, Phlda3, Msrb1, Tacr1, Pttg1ip, Zfp354a, Uox, Acat1, Mdh2, Ndufb11, Rbis, Abhd8, Tgoln2, Adora3, Creld2, LOC685548, Gfm1, Cyp3a18, Fh, Katnbl1, Cyp3a9, Havcr1,
Gsta2, Rnf8, Cdc42, Mfsd2a, Slc25a20, Cmbl, Pnpla2, Nudt4, Gk, Spcs3, LOC100125365, Aldh3a2, Tmed7, Nfib, Gda, Rpl12, Pklr, Cd14, Atp6v1c1, Psmd2, Peli1, Jchain, Hadhb, Ppp1r3c, Serpina3n,
Ahcy, Tmem50a, Shmt2, Slc46a1, Dapk1, Cyp2c6, Mgst1, Cdh17, Psma5, Atp1b1, Sds, Tat, Cyp7a1, Eif5, Gck, Acadvl, Gbe1, Slc10a1, Sdf2l1, Ccdc47, Hspe1, Banf1, Pemt, Serpind1, Manf,
Spp2, Acox1, Nrep, Clu, Uqcrc2, LOC120101643, Hrg, Tsc22d3, Puf60, Cisd3, Fkbp11, Immt, Rraga, Prdx4, Slc25a25, Cycs, Cyp4f6, Upb1, H1f0, Txnip, Enpep, Enc1, Pdk4, Csde1, Rarres2,
Vmp1, Trap1, Glod5, Tcp1, Pck1, Apoc1, Dusp2, Acadl, Itm2c, Dab2ip, Mif, Fabp7, Hao2, Popdc2, Cyp2c11, Clcn1, HSD3B, Mdh1, Sert1, Serpini2, Sar1b, Ubl3, Ier2, Adamts1, Suclg1,
Cpb2, Plpp3, Fetub, Smad5, Itpa, Rbp1, Stbd1, St3gal6, Mrps25, Lage3, Tmem150a, Hmga2, Atosa, Ubqln1, Ppp4r3a, Fos, Mmp2, Hsd17b6, Nptxr, Pgap6, Anp32e, Sts, Kcna2, Cops9, Pex19,
Arf4, Tln2, Yipf1, Retsat, Slc27a2, Dst, Vps51, Mbl1, Bzw1, Map2k5, Crem, Bola1, Clk4, Clpx, Kynu, Cpt1a, Otc, Cth, Mcrip2, Cideb, Asic3, Serp1, Acp2, Prodh1, Ctsc,
Mtx2, Ugt2b15, Ndufa3, Lamp2, Pecr, Mrps5, Ppp2ca, Nr1h4, Mgat3, Nedd8, Slc38a2, Rnf128, Ppa1, Serpina3m, Grpel1, Rdh16, Slc39a4, Ibsp, Ghdc, Tmem14c, Acadm, Abi1, Pah, Klf9, Zfhx4,
Depp1, Isca2, Uqcc2, Ifrd1, Tsku, Ttn, Nlgn2, Akap4, Nipsnap1, Marchf6, Atf3, Klf6, Stradb, Ugdh, Fmo1, Abtb2, Ldha, Masp2, Parp16, Ces1c, Bkgd, Gys2, Pon1, Decr1, Jun,
Pmvk, Insig2, Mrpl16, Gstm1, Capn15, Phb2, Zfp36, Map4k3, Ndufb5, Alb
